Experiment: ZNF589 SIRNA T47D HUMAN GSE79586 RNASEQ DOWN
Species: Homo sapiens
Database: ChEA3 benchmark signatures
Content: genes that go down after a single transcription factor is knocked out, knocked down or overexpressed (GEO study)

Genes (338):
AARS1, ACLY, ACTL6A, ADCY6, ADIPOR2, AGRN, AIF1L, ALG10B, ANGEL1, ANKFY1, ANP32E, ANXA5, APLP2, APP, ARF3, ARL6IP1, ASPM, ATAD2, ATL3, ATP13A3, ATP1B3, ATP6AP2, B2M, B4GALT1, BIRC5,
BPNT2, BRI3BP, BTBD7, BUB1B, CALM1, CALM2, CALR, CALU, CAMSAP2, CAPZA1, CBX1, CBX3, CBX5, CD164, CD24, CD46, CD47, CD59, CDC42, CDC6, CDK1, CDK2AP1, CENPF, CFB, CHMP4B,
CKS1B, CKS2, CLDN4, CLIC4, CLU, CPSF7, CRABP2, CREG1, CSE1L, CXCL12, CYBRD1, DAG1, DCP2, DCPH1, DEK, DHCR24, DHFR, DHTKD1, DLGAP5, DNAJA3, DNAJB1, DNAJC22, DNPEP, DPM1, DPY19L1,
DR1, DSTN, DUT, DYNC1I2, DYNC2I2, ECT2, EFEMP1, EFHD1, EIF1AX, EIF4EBP2, EIF4H, ELK4, ENO1, FADS1, FAM111B, FAM168A, FANCI, FDPS, FEN1, FNDC3B, FRS2, FUS, FYTTD1, G3BP2, GATA3,
GDI2, GLO1, GLUL, GNB4, GNG11, GNG12, GOLM2, GSKIP, GSTM3, GTF2A1, H2AX, H2AZ1, H2AZ2, H3-3A, HACD3, HELLS, HELZ, HIP1, HLA-E, HMGB1, HMGB2, HMGCS1, HMGN1, HMGN2, HMMR,
HNRNPA2B1, HNRNPAB, HNRNPH1, HNRNPK, HNRNPR, HSBP1, HSP90B1, HSPA1A, HSPA1B, HSPA4L, HSPA5, HSPA8, IDI1, IFIT1, IFIT3, IGFBP4, IGFBP5, ILF2, ITM2B, KCTD3, KDELR2, KHDRBS1, KIF11, KIF20B, KIF5B,
KNTC1, KPNA2, KPNA3, KRT23, KRT8, LAMP2, LITAF, LMNA, LMNB1, MAGED1, MAGED2, MAP4, MAPK6, MCL1, MCM3, MCM4, MCM6, MCM7, MDM2, MED13, MKI67, MLEC, MRPS10, MSL1, MT-ATP6,
MT-CO1, MT-CO2, MT-CO3, MT-CYB, MT-ND2, MT-ND3, MT-ND4, MT-ND4L, MT-ND5, MT-ND6, MTCH1, MTHFD1, MTRNR2L12, MX1, MYH10, NAP1L1, NCAPG2, NCEH1, NDC1, NEK7, NEURL1B, NFAT5, NOLC1, NOMO2, NUCKS1,
NUCLEOLIN, NUFIP2, NUP107, NUSAP1, OAS3, OASL, OAT, OLFML3, PAFAH1B1, PAICS, PCNA, PDIA6, PDZK1, PERP, PGK1, PIP, PLK2, POGLUT3, PPIA, PPIP5K2, PPP1CC, PRC1, PRKDC, PRP4K, PRPF40A,
PRPS2, PRR11, PTMA, PXK, RAB5B, RACGAP1, RAD21, RALGAPA1, RAN, RB1, RBBP4, RBM25, RBM3, RBM39, RC3H2, RCC2, RCOR1, RNF11, RRM1, RRM2, RTN3, RXRA, S100A6, SAE1, SCAF11,
SCARB2, SEC24C, SELENOT, SEMA3C, SEPTIN11, SEPTIN7, SERBP1, SERP1, SERPINA6, SETD7, SFPQ, SFT2D2, SKA2, SLC20A1, SLC22A5, SLC39A9, SLF2, SMC1A, SMC2, SMC4, SMG1, SNX6, SPINT2, SPTLC2, SRP9,
SRSF2, SRSF3, SSR1, STAT1, STC2, STMN1, STOM, STT3B, SUMO2, SYNE2, TACSTD2, TAF7, TAOK1, TASOR, TCEA1P2, TFDP1, THBS1, TIMELESS, TIMP2, TK1, TMBIM6, TMED2, TMED5, TMED7, TMEM167A,
TMEM263, TMPO, TMSB10, TMSB4X, TMT1A, TMX1, TNPO2, TOB1, TOMM20, TOMM70, TOP2A, TOR1AIP1, TPR, TPX2, TRAM1, TRIM25, TRPS1, TSPAN13, TSPO, TUBA1B, TUBA1C, TUBB2A, TUBG1, TXNDC5, TXNRD1,
UBE2C, UBE2I, UGCG, UHMK1, USP22, WWC3, YTHDF1, YTHDF3, YWHAB, YWHAH, ZFP91, ZNF207, ZWINT
